Organism: Homo sapiens
Source: Enrichr library LINCS L1000 Chem Pert
Set type: genes differentially expressed after treatment with a drug or compound
Resource: https://clue.io/

Up-regulated or higher (13):
ACADL AIF1 AIMP2 AKT3 BTF3 CD320 CIB2 HRH3 KXD1 PIK3C3 SNX27 STXBP1 TSR3

Down-regulated or lower (26):
ANK2, ATN1, ATP2A3, BCAR3, BIRC3, DPT, GABRA6, ITGA2B, LDAH, MTCL1, NPAS2, NRG1, POLR1HASP, PREPL, RTN3, TAF6, TCF12, TOX4, ZNF10, ZNF783, ZNF839, ZNF84, ZNRF4, ZP2, ZRSR2,
ZYX

Set: CPC012 VCAP 6H-BRD-K56596360-10.0
